Organism: Homo sapiens
Source: Enrichr library LINCS L1000 Chem Pert
Set type: genes differentially expressed after treatment with a drug or compound
Resource: https://clue.io/

Up-regulated or higher (125):
FOSL2, TMEM230, ZNF329, ARPP19, CPNE6, CD164, CHRDL1, APOE, IGFBP1, CDC14B, APOA1, CXCL3, ISOC1, JMJD7, DRD1, HAVCR1, BCL2, FBXO24, NRG1, FSHB, ELK1, DHRS12, PTMA, C6orf62, ITPR2,
PTPRC, DR1, RTN3, MAP4K4, NR4A2, TGFB2, H2AC11, DPM3, FERMT2, FBXL12, NEU2, APMAP, TMEM97, PRDM4, ENPP1, CACNA1D, PPP2R3B, CALCRL, ZNF443, ADGRV1, TAF7L, ARHGEF18, NEUROG3, NRSN2, DTNA,
PIN1P1, PTK2B, DNAH3, GRK6, ZSCAN32, FOXC2, ZNF586, HTR5A, PRUNE1, PROS1, ADCY9, NFIB, PLPBP, DMTN, ALDH9A1, PSIP1, IGHM, ABCC8, KIF18B, CD3E, ARID1A, PREP, PRY, GNAI3, NPM1,
ABR, NAXD, MELK, COL1A1, CCR9, ACKR4, PTPRF, AHCYL2, KCNJ13, CD8B, CLEC1B, KAZN, BNIP3, SRCAP, KIF3B, PLS1, GADD45A, BBIP1, COPS7B, CA5BP1, PGM1, APAF1, LAMP1, ZNF512B, CCL8,
DDX52, CDKN2A, NUP153, RASA1, DNMT3L, AKR1C2, BAX, NRF1, ADH5, HLA-DRA, CCDC144A, CCNA1, CXCL5, CRISP1, BMP3, EXOG, GOLGA1, PLPP1, EMG1, CAPN9, ITSN1, ALDOA, COPS8, USP22, GBE1

Down-regulated or lower (75):
FGA, ENSA, ATP2A3, IGSF3, HS6ST1, GNG11, PTPRK, DAXX, ATP6V0E2, ARHGAP25, AURKA, HLF, ERAP1, CEP76, DMAC2L, IL6, IFNA14, ACTR2, FXYD7, MAPKAPK2, CGGBP1, TRMT5, DNAJC6, GRAMD1B, FKBP4,
HNRNPL, DPYSL3, ALX3, GAPDH, FGFR2, JMJD6, S100A13, JPT2, ATP6V1C1, DDX3X, GNPDA1, DHX29, BBS4, CALML3, PCM1, LYRM1, H3C8, CLN5, RFX5, HFE, C2CD2, NUSAP1, GABRR2, OARD1, ZNF821,
FHL2, TSPAN4, SH3BP5, APOB, ARHGAP44, BABAM2, ITGB5, INTS3, SOX11, EXOSC4, IFNA2, ADH7, ATP2B4, TMCO1, CASP3, DNAH17, ELAVL1, AFF1, UBE2L6, RUVBL1, CDKL5, NIPSNAP1, DUSP4, OXCT1, CLDN7

Gene list: CPC014 PC3 6H-BRD-K75081836-10.0
